Organism: Homo sapiens
Source: Enrichr library LINCS L1000 Chem Pert
Set type: genes differentially expressed after treatment with a drug or compound
Resource: https://clue.io/

Up-regulated or higher (13):
GAS1, SPARC, VAV3, CSTA, GPM6B, TF, MEIS1, HES1, CRYBG1, GAS7, APOD, DHRS2, SERPINA3

Down-regulated or lower (21):
- AK1 (adenylate kinase 1)
- C6orf62 (chromosome 6 open reading frame 62)
- CCND1 (cyclin D1)
- CCT2 (chaperonin containing TCP1 subunit 2)
- COL1A1 (collagen type I alpha 1 chain)
- FOSL1 (FOS like 1, AP-1 transcription factor subunit)
- HBEGF (heparin binding EGF like growth factor)
- HP (haptoglobin)
- HSPD1 (heat shock protein family D (Hsp60) member 1)
- HSPH1 (heat shock protein family H (Hsp110) member 1)
- MAFF (MAF bZIP transcription factor F)
- MDFIC (MyoD family inhibitor domain containing)
- MET (MET proto-oncogene, receptor tyrosine kinase)
- NELL2 (neural EGFL like 2)
- NPR3 (natriuretic peptide receptor 3)
- PHLDA2 (pleckstrin homology like domain family A member 2)
- POSTN (periostin)
- S100A6 (S100 calcium binding protein A6)
- SFN (stratifin)
- SLC39A8 (solute carrier family 39 member 8)
- YTHDF1 (YTH N6-methyladenosine RNA binding protein F1)

Gene set: LJP005 BT20 3H-AZD-6482-0.12
